Silenced gene: DNMBP
Species: Homo sapiens
Database: CM4AI KOLF21J CRISPRi Gene Perturbation Atlas, Harmonizome

Up-regulated genes (209):
NFILZ, BLID, SPINK13, CHRFAM7A, KNG1, WT1, CCDC150, MSH2, MS4A1, HNF1A, THRB, C8orf74, NXPE1, CYP2C19, GAB1, TMEM156, RNF214, CBFA2T2, TTC36, ADGRG1, TMEM255A, TNFRSF19, CLEC4D, NLRP1, DNAJC5,
NKX2-1, PLCXD1, MMP15, ASB17, KLHL41, PXT1, ECHDC1, FMO2, MARF1, GPR150, IL20RB, ERFE, PABPC1L2B, CEACAM5, KLK15, LMOD2, OR2L3, FAM180A, SERPINA11, SMCO3, SIM1, SAMD5, SOWAHB, ANXA10, SMIM43,
GLIPR1L2, ALDOC, ELAVL4, PDZRN4, TFAP2A, UBE2NL, ZAR1, TNR, KRTAP5-2, C9, CTAGE15, PRR29, C17orf58, PGBD2, NHLRC4, DHRS9, ZNF843, GRIK3, ALPG, CARD10, ERVW-1, UMODL1, LHB, TCERG1L, LIX1,
SCML2, SLC45A3, PDZD9, SLC6A1, ANKRD2, FAM168B, CDK10, MYOM2, MUCL1, OR2J1, KSR1, PDCD1, ANKS4B, MATN3, PLGLB2, OR52E5, CFD, DERPC, DOK2, CTXND1, MUS81, ISM2, PTGDR2, FAM9B, MEIG1,
KHDC3L, ROM1, WNT9B, NRAP, RERGL, COMMD7, KLF1, LRRC36, OR1L8, PDK4, CLEC18B, PCDHB6, KCNMB1, DRGX, NKX2-6, SIGLEC11, IMPG1, STRIT1, UNC93A, OR51M1, CCDC152, DYNAP, MYH6, HSP90AA1, RPL7L1,
APBB1IP, GNAT1, B3GNT8, ALG10B, CRYGN, ZNF616, DEFB108B, CYBB, UBE2U, STRA8, FAM221B, MKI67, NOD2, PCDHA2, ACTL8, SLC32A1, DSG1, LRTM2, OR2J3, SPAAR, TMEM278, APOBEC3H, CD180, NTF4, NPFFR1,
TSN, PLA2G4D, CYP4B1, LNPEP, MBD3L1, SELENOV, PRSS54, RHCG, TRIML1, WDR55, FAM177B, FRAT2, TMPRSS7, SLC6A2, ITGA10, SCGN, PYHIN1, TMEM215, HCST, MAS1, LOC124900192, ASIC3, ITK, PRR14, FUZ,
CORT, GFAP, GUCY1A1, CARD6, CRYGC, ICAM5, LST1, TGDS, GATA4, SAMD9, ASB9, SLC12A3, TMEM82, SUPT20HL2, ECM1, ARL14EPL, RAB6D, ELOVL3, ANXA13, MROH5, ENTPD8, GMCL2, STAC3, SCN10A, SERPINC1,
KRABD2, GRAP2, SPPL2B, CKS2, MCFD2, TPH1, IDI2, ZNF534, PKD2L1
